Organism: Homo sapiens
Source: Enrichr library RummaGEO DrugPerturbations 2025
Set type: genes differentially expressed after treatment with a drug or compound
Resource: https://rummageo.com/

Up-regulated or higher (1117):
AADACL2, AAK1, ABAT, ABCA5, ABCA7, ABCB1, ABCC10, ABCC5, ABCD4, ABHD4, ABO, ABTB1, ACCS, ACE2, ACER2, ACP3, ACSF2, ACSS1, ACTBL2, ACVR1, ACYP2, ADAMTS1, ADAMTSL4, ADD3, ADHFE1,
ADM, AFAP1L2, AGFG2, AGO4, AGPAT4, AHCYL2, AHNAK2, AJUBA, AKAP13, AKR1C1, ALCAM, ALDH3B1, ALKBH7, ALPP, ALS2, ALS2CL, AMFR, AMOTL1, AMOTL2, AMTN, ANKRD13A, ANKRD13C, ANKRD34A, ANKRD42, ANKRD65,
ANO9, ANOS1, ANTXRL, ANXA8L1, AOX1, AP1G2, AP5Z1, APBB2, APOBR, APOL1, APOL2, APP, ARAP1, ARHGAP21, ARHGAP23, ARHGAP29, ARHGAP4, ARHGEF17, ARHGEF18, ARHGEF28, ARHGEF40, ARID5B, ARL14EPL, ARSA, ARSI,
ARSK, ATG13, ATG14, ATOSA, ATP1B3, ATP6V1B1, ATP9A, ATXN10, ATXN1L, ATXN7, AVIL, BAG1, BBS12, BCAM, BCAS3, BCL2L11, BCL2L13, BCL2L14, BCL6, BEST1, BFSP1, BHLHE41, BICRAL, BIRC2, BLOC1S5,
BMF, BMP1, BMP2, BMPR2, BRD10, BTG1, BTG2, BTN2A1, BTRC, C10orf67, C10orf95, C15orf40, C19orf67, C1orf116, C1QTNF6, C1R, C1S, C22orf23, C3, C3orf18, C3orf62, C6orf89, C9orf85, CA2, CACNG1,
CACNG4, CADPS, CALCOCO1, CAMK2A, CAMK2N1, CARD6, CARHSP1, CASP10, CASTOR2, CASZ1, CBX7, CCDC127, CCDC146, CCDC174, CCDC30, CCDC57, CCDC71L, CCDC80, CCDC85A, CCDC92, CCDC9B, CCND2, CCNDBP1, CCNG2, CCNL2,
CCR3, CD200, CD3E, CD59, CD68, CD86, CD9, CD99L2, CDA, CDC42BPB, CDC42BPG, CDH13, CDH8, CDKN2B, CDPF1, CENATAC, CEND1, CEP19, CEP76, CERS6, CETP, CFAP184, CFAP251, CFB, CFLAR,
CGB7, CHD3, CHD6, CHFR, CHKB, CHMP4C, CHORDC1, CHRDL1, CHST6, CIDEA, CIMAP1B, CLDN1, CLDN15, CLIP2, CMC4, CMIP, CNNM2, CNOT12, COL12A1, COL16A1, COL1A1, COL4A3, COL4A4, COL7A1, COLEC11,
CORO1B, CORO6, CPEB2, CRAMP1, CRB3, CREBBP, CREBL2, CREBRF, CRTAC1, CRYBG1, CSAD, CSNK2A2, CSRNP2, CTDSP2, CTF1, CTIF, CTSA, CTSB, CTSD, CTSF, CTSH, CUX1, CXCL16, CYB561A3, CYB561D1,
CYB5D2, CYLD, CYP27C1, CYP4F3, CYRIA, CYSLTR2, CYTH1, CYTH2, CYTH3, DAB2IP, DAND5, DAPK1, DAZAP2, DCAF11, DCAF5, DCAF8, DDR1, DELE1, DENND10, DENND1C, DGKE, DGKH, DHH, DHRS1, DHRS3,
DIP2A, DIP2B, DLG1, DLGAP4, DLX4, DMAP1, DMPK, DNAAF1, DNAJB2, DNAJC16, DNASE2, DOCK1, DOK4, DPEP2, DRAM1, DRC12, DTX4, DUOX1, DUOX2, DUOXA1, DUSP22, DYRK1A, DYRK1B, EBF1, ECM1,
EDNRB, EEIG1, EFCAB12, EFNA1, EFNA5, EGFL7, EIF4EBP2, ELF3, EME2, EMILIN3, EN1, ENPP1, ENTPD3, EP300, EPAS1, EPB41L1, EPG5, EPS8, ERAP1, ERBB3, ERMAP, ERO1B, ETS1, ETS2, ETV3,
ETV6, EVA1A, EXOC4, F11R, F2R, F2RL3, FAAH2, FAM117B, FAM13B, FAM167B, FAM229A, FAM236A, FAM53B, FANCF, FAT4, FBLIM1, FBLN1, FBXL20, FBXO32, FBXO39, FBXO9, FGD3, FGD4, FHIP1A, FILIP1L,
FLOT2, FLRT2, FNIP1, FOSL2, FOXD4, FOXJ1, FOXO3, FOXO4, FRAT1, FRMD8, FTH1, FYB1, FYCO1, FZD10, FZD7, GAA, GABARAP, GABARAPL1, GABRE, GABRP, GADD45B, GAGE1, GALM, GALNT12, GALNT2,
GATA3, GATAD1, GCC2, GGT1, GIPR, GLRA3, GLUL, GMPR2, GNAO1, GNPTG, GNS, GOLGA8B, GPNMB, GPR37L1, GPR87, GPRC5A, GPRC5C, GPX2, GRAMD2B, GRAP, GRB7, GRK4, GRN, GTF2IRD2B, GULP1,
H2AC11, H2AC19, H2AC25, H2AC6, H2BC18, H2BC21, H2BC26, H2BC5, H2BC9, H3C7, H4C15, HABP4, HAPLN4, HBP1, HCN2, HDAC5, HEPACAM2, HEXIM2, HGSNAT, HIGD2A, HINFP, HLA-E, HOXA5, HOXC13, HOXC4,
HPS1, HS6ST1, HSBP1L1, HSD17B11, HSD3B7, HSFX2, HSPG2, ICAM1, ID3, IDS, IDUA, IFITM10, IFT140, IFT22, IFT38, IGBP1, IGF1R, IGFBP6, IL12RB2, IL15, IL17RC, IL18, IL6, INAVA, INKA2,
INPP5K, INPPL1, INSL4, IP6K2, IQCE, IQCN, IRF1, IRF2BP2, IRF4, IRF7, IRF9, IRGQ, ISLR, ITGAV, ITGB8, ITPKC, ITPRIPL2, IZUMO4, JAG2, JAK1, JDP2, JMY, JUND, KANK2, KANSL1,
KANSL3, KAT6B, KATNIP, KCMF1, KCND2, KCNJ12, KCNK1, KCNQ4, KCP, KCTD1, KCTD11, KCTD7, KDM3A, KDM3B, KDM4A, KDM4B, KDM6B, KEL, KHNYN, KIAA0319L, KIAA0513, KIAA1671, KIF13A, KIF13B, KIF3B,
KLC4, KLF3, KLHL24, KLHL29, KLHL36, KLK10, KLRG2, KPNA7, KYNU, LACTB, LAMA5, LAMB3, LATS2, LBX2, LCMT1, LCOR, LEP, LEPROT, LETMD1, LIMK2, LITAF, LMBR1L, LMNB2, LMNTD2, LMOD1,
LNX1, LONP1, LONRF1, LPCAT3, LPCAT4, LRP10, LRRC46, LRRC56, LRRC7, LRRC75B, LRRK1, LRRTM3, LTC4S, LURAP1L, LUZP1, LYPD1, LZTFL1, LZTS2, MADD, MAF, MAFA, MAFF, MANBA, MAP1B, MAP1LC3B,
MAP3K10, MAP3K12, MAP3K2, MAPK8IP2, MAPK8IP3, MAPKBP1, MARCKS, MAT2B, MATN2, MAVS, MEAK7, MECOM, MED12L, MED13L, MED14, MEGF6, MEOX2, MFSD11, MGLL, MICA, MICALL1, MIER3, MIMS2, MKNK2, MKRN1,
MLXIP, MMAB, MMP14, MMP7, MON1B, MOSPD3, MPZL3, MRNIP, MRTFA, MSL3, MTFR1L, MTHFR, MTMR3, MTRF1, MTURN, MTUS1, MUC4, MXD1, MXD4, MXRA7, MYD88, MYH4, MYH7B, MYLK4, MYO15B,
MYO18A, MYO1D, MYOF, N4BP1, NACC2, NANOS1, NATD1, NBEA, NBPF1, NBPF10, NBPF14, NCF2, NCK2, NCKAP5L, NCOA1, NCOA3, NDFIP1, NEDD4, NEDD9, NEIL1, NEK11, NEURL3, NFE2L1, NFE2L2, NFKBIA,
NFKBIL1, NHLRC3, NHSL3, NIBAN1, NID1, NIPAL2, NIPAL4, NMNAT2, NOA1, NOL4L, NOP53, NPC1, NPC1L1, NPIPB15, NR2C2, NR4A2, NR6A1, NRG2, NTF4, NTN4, NWD1, OBSL1, OLFML2A, OLR1, OPCML,
OPTN, OR1C1, OR2G6, OR2I1, OR2T6, OR4K17, OR4N2, OR51Q1, ORAI3, OS9, OSBPL9, OSER1, OSR2, OTUD1, OTUD5, OTUD7B, P4HTM, PALLD, PAPLN, PAQR7, PARD6B, PARP3, PARP6, PATJ, PAX5,
PAX9, PBLD, PBXIP1, PCDH12, PCDH20, PCDH7, PCDHGB4, PCNX1, PCYOX1, PDIA2, PDLIM1, PDLIM5, PDZK1, PELI1, PEX39, PEX6, PFKFB2, PGLYRP3, PGM2L1, PGRMC2, PHACTR4, PHF1, PHLDA3, PHLPP2, PHYKPL,
PI4K2A, PIGR, PIGU, PIK3IP1, PIK3R3, PILRA, PINK1, PIR, PITPNC1, PIWIL2, PLA2G10, PLA2G4C, PLA2G5, PLA2G6, PLA2R1, PLAC8, PLCD3, PLD2, PLEKHA6, PLEKHA7, PLEKHG4B, PLK2, PLPP1, PLSCR4, PLXNA3,
PLXNB1, PLXNB2, PNPLA2, PNPLA7, PNRC1, POGZ, POLR1D, POU5F1, PPARA, PPP1R3B, PPP1R3D, PPP2R5B, PPT2, PRDM2, PRICKLE1, PRKAB2, PRKCZ, PROC, PRODH, PRPSAP1, PRRG2, PRRT2, PRSS22, PSAPL1, PSG2,
PSG5, PSG6, PSORS1C1, PSORS1C2, PTMS, PTPN14, PTPN2, PTPN21, PTPRK, PTPRM, PTTG1IP, PUM1, PXDC1, PYROXD2, R3HDM2, RAB11FIP4, RAB24, RAB5B, RAMP1, RAPGEF1, RARB, RARRES2, RASA4, RASA4B, RASGEF1B,
RASGRF1, RASSF3, RBM15, RBMS2, RBMS3, RBPMS, RDH10, REEP3, REM2, RET, RETREG2, RETREG3, RFX5, RFX7, RGS12, RHBDF1, RHOB, RHOBTB3, RHPN2, RIOK3, RIPK4, RMND5A, RNF103, RNF144B, RNF152,
RNF17, RNF19B, RNF213, RNF217, RNF38, RNF39, ROBO2, ROPN1B, RPL3L, RPS6KA2, RPTN, RRAGC, RSPH3, RSRP1, RTP4, RUFY1, RUNX2, RXRA, RYR1, S100A1, S1PR4, SAMTOR, SAP30L, SAT2, SATB1,
SC5D, SCD, SCG3, SCNN1A, SCPEP1, SCRN1, SDCBP2, SEC14L2, SEC31A, SELENOP, SEMA3C, SERINC3, SERPINB3, SERPINE3, SERPINF1, SESN2, SETD5, SFTPA2, SFTPC, SFTPD, SGK1, SGPL1, SGPP1, SGSM2, SH3RF1,
SHBG, SHFL, SIDT2, SIK2, SIRAL2, SIX5, SKIL, SLC12A2, SLC12A4, SLC12A6, SLC16A2, SLC16A3, SLC17A7, SLC25A23, SLC25A27, SLC25A45, SLC29A3, SLC2A8, SLC31A2, SLC35D1, SLC35D2, SLC35E2B, SLC43A2, SLC44A3, SLC47A2,
SLC52A3, SLC6A2, SLC7A7, SLC9A3, SLFN12, SLX4IP, SMAD2, SMAD3, SMAD7, SMOC2, SNAI2, SNAP23, SNCA, SNTB2, SNX19, SNX30, SNX33, SOCS3, SOCS4, SORCS2, SORL1, SOX9, SP100, SP8, SPAM1,
SPATA25, SPATS2L, SPECC1, SPINT1, SPIRE1, SPRING1, SPSB3, SPTAN1, SQSTM1, SRGAP1, SRGAP2, SRI, SSH2, ST13, ST6GALNAC1, STAG3, STARD13, STAT2, STAT3, STEAP3, STK38, STK4, STOML3, STRA6, STRIP2,
STX7, STXBP5, SUN1, SUSD6, SWAP70, SYBU, SYCP2, SYF2, SYNGAP1, SYNPO, SYNRG, SYT14, SZT2, TAB3, TACC2, TACSTD2, TAOK3, TAPBP, TBC1D17, TBC1D22B, TBC1D3B, TBC1D3L, TBC1D9, TBCEL-TECTA, TBKBP1,
TBX3, TCAIM, TCEAL1, TCHH, TCHHL1, TCP11L2, TCTN2, TDRD12, TEAD3, TEKT1, TEP1, TERB1, TEX12, TEX35, TFAP2A, TFAP2E, TG, TGFBI, TGIF1, TGM1, THBS3, TIGAR, TIMP2, TINAGL1, TKT,
TLE4, TLL2, TMBIM1, TMC4, TMC6, TMC7, TMCO4, TMEM127, TMEM132B, TMEM139, TMEM150A, TMEM185A, TMEM217, TMEM219, TMEM255A, TMEM37, TMEM38A, TMEM43, TMEM44, TMEM53, TMEM94, TMOD1, TMUB2, TNFAIP2, TNFRSF14,
TNFRSF1A, TNFSF10, TNFSF13, TNK1, TNNT2, TNNT3, TNS2, TNS3, TOB1, TOM1, TOR1AIP2, TP53I3, TP53INP1, TP53INP2, TPGS1, TRAF6, TRAFD1, TRAK1, TRANK1, TRIM13, TRIM29, TRIM31, TRIM37, TRIM4, TRIM52,
TRIM56, TRIM67, TRIM8, TRO, TRPV1, TSC22D3, TSHZ2, TSPAN5, TSPYL2, TSSK3, TTC17, TTC21A, TTC28, TTC7A, TTLL11, TTLL3, TXNDC16, TYW1B, UBA7, UBD, UBE2D1, UBE2H, UBE3B, UBL3, UBN2,
UBQLN2, UBXN1, UCP2, UFC1, UGCG, UGT2A1, ULK1, UNC5B, USF1, USP43, USP46, USP48, USP9X, VAMP1, VAMP2, VAMP8, VEZF1, VGLL3, VGLL4, VMAC, VPS39, VPS41, VPS9D1, VSIG10, VSIG2,
VSIR, VWA5A, WASHC2A, WASHC2C, WBP1, WBP1L, WDR19, WDR45, WDTC1, WFDC2, WFDC6, WHAMM, WIPI1, WNT10A, WNT2B, WNT7B, WWC3, XKR7, XPC, YPEL2, YPEL3, YPEL5, ZBTB1, ZBTB22, ZBTB34,
ZBTB43, ZBTB44, ZBTB5, ZDHHC7, ZER1, ZFX, ZFYVE1, ZFYVE26, ZIM3, ZKSCAN4, ZKSCAN8, ZMYND15, ZNF133, ZNF211, ZNF236, ZNF318, ZNF33B, ZNF358, ZNF367, ZNF425, ZNF436, ZNF446, ZNF488, ZNF490, ZNF496,
ZNF516, ZNF517, ZNF524, ZNF557, ZNF580, ZNF581, ZNF655, ZNF773, ZNF791, ZNF827, ZNF836, ZNF862, ZSCAN25, ZSCAN29, ZSWIM6, ZSWIM8, ZXDB

Gene set: GSE195713 0 V 1 LAPATINIB HUMAN
Study: GSE195713
